# SRPK1

Organism: Homo sapiens
Source: Enrichr library LINCS L1000 CRISPR KO Consensus Sigs
Set type: genes differentially expressed after knockdown, knockout, mutation or overexpression of the named gene
Resource: https://maayanlab.cloud/sigcom-lincs/#/Download

Up-regulated or higher (246):
PLAAT3, PTN, DLK1, AHSA1, MT1G, F13A1, GSTZ1, PHF20, GSTP1, MGLL, RGS5, AREG, TAC1, DNMBP, FZD10, PSMA7, TFF3, SPATS2L, PLIN2, ACTA2, TMT1A, GPRC5A, ADAMTS1, SCARB1, RGS4,
MYBPC1, TFPI, HEY1, SMAD2, SERPINB9, MAOB, CDC42EP3, ADGRG2, CD36, PDCD4, EMX2, PDE2A, SCGB2A2, WFDC2, LDB2, NETO2, ENTPD3, MMD, RPL36AL, OAS3, CXCL14, EIF2S2, EGR3, PELI1, MECOM,
CD248, TBC1D1, LIMS1, GPER1, EGR2, FLT1, PDGFD, SASH1, ADD3, FKBP11, MKNK2, TFRC, SYNGR2, HOPX, NME5, CD38, TFF1, P4HTM, OAS1, STC1, INHBB, LMO2, RIMBP2, KRT1, RBP1,
DDAH1, GAL, COL1A2, RBM47, TPBG, ENPP2, ADGRE5, PDLIM4, RASGRP3, TUBB6, KRT23, DMD, IGFBP4, SPDEF, GPR37, CYP1B1, COL4A1, DCLK1, PBX3, SLC2A1, ACAA2, EDN3, HSPA2, LRIG1, HSPA1A,
SWAP70, RNASE1, TSPAN5, SLC2A3, MYH11, GABRP, IFIT3, SOX9, SERPINI1, NID1, OXA1L, COL3A1, PLK1, SEMA3F, CXCL8, ACTG2, RGCC, ITPR1, ELF5, PTGIS, SEC14L1, IFIT2, IFI27, SERPINB4, ALOX5AP,
MLH1, RAPGEF2, FA2H, ALCAM, ARMCX2, PLPP2, MAGEA3, SHANK2, ISLR, IGFBP6, ASS1, OLFML2A, STRA6, TENT5A, CH25H, GRK5, TMEM176A, NES, ANO1, SLC2A10, IL20RA, ADGRL2, ISG20, ALDH1A2, STS,
CEACAM1, THSD7A, SCAND1, NT5E, IFIT1, ERLIN2, PODXL, HSPH1, LIF, CISH, WIF1, CX3CR1, GSPT2, EDNRA, KLF4, HOXB2, NEFM, TBX3, STAP1, ZFP36, HMOX1, RAPGEF5, GNAS, RPN2, NELL2,
PUDP, RFTN1, COL6A3, P4HA2, INSR, COL15A1, POSTN, KIAA0930, HSPA6, LY75, WWC1, XBP1, CLEC2B, CLDN10, MX1, C3, TFPI2, ZNF395, CDH1, ARHGEF2, TPPP3, FAM3C, RBPJ, HOXB7, GULP1,
PTPRN2, PAMR1, DKK1, C2CD2, PLPP3, SEMA3A, FOXO1, GPRC5B, ABCG1, LXN, PCOLCE, SCGB1D2, HOXB6, ELMO1, PMAIP1, HPGD, HSD17B2, ADAM28, CST6, NPTX2, EGR1, CYB5R2, SELENOP, DYNLRB1, CEBPB,
CA12, VWF, KCNJ15, EGLN3, PTGER2, CAPN6, OAS2, ARL4A, ADM, KCNJ2, EPCAM, SMC1A, OLFML3, HERC6, MT1E, SLC35A2, OSBPL3, LAP3, CD163, LAMB1, APOL1

Down-regulated or lower (244):
S100B, TMEM14B, MAPK1IP1L, NOTCH2NLA, TLN1, AKAP8L, ADI1, HLA-G, BTK, CD3D, IL7R, NOVA1, HMGN4, TGM1, TRIB3, SC5D, DGCR8, CCL20, TRAT1, TNFRSF9, CPB1, SAR1B, NELFE, SLC7A11, MCOLN1,
CD58, UAP1, ANXA3, NR0B1, GBP1, HPSE, RFX5, TNFRSF25, PTK7, FBXO9, ZNF91, MTMR11, CPVL, GGH, CXCL11, TMEM267, GAS1, CDH2, BTN2A2, CHRDL1, ITK, LSM2, DHRS2, IL32, PPP1R11,
MREG, ALDH4A1, PER3, F2R, CAP2, LYST, SORBS3, DNM2, HMG20B, PSPH, RANBP9, UGT2B28, PHF1, IFRD2, KDM3A, CAPG, BTN3A2, CRY1, GTF2H4, ZFP36L1, DNTT, NQO2, ZNF184, CNPY3, BAD,
MINK1, CES2, ACTL6A, GZMK, RXRA, LGALS2, BTN3A1, CLDN1, EPHX1, FCN1, TM7SF2, HACD2, ZNF266, EPHB4, LTBP3, CALD1, NREP, NEDD9, DGAT1, HMGN3, STK10, FABP1, ELN, CRIP2, DAPK1,
QKI, LPAR6, ATF1, SPTAN1, GIPC1, GPM6A, KLHDC3, CD8A, NME4, GMPR, TRIM13, PRR4, PDGFC, NEK7, RING1, EEF1E1, RAD21, CCNB1, ASPH, PAX6, TGFB1, JMJD1C, CAV2, MAMLD1, AQP3,
CXCL9, STK38, CYCS, TMEM106C, LSS, MLF2, DCUN1D4, INSM1, CD320, PRP4K, PPP1R14B, DSE, PLA2G2A, EIF1AY, GCAT, PBXIP1, NEFH, CARHSP1, SRC, KLRB1, TRAF4, CASP2, ACTN1, GSAP, BTN3A3,
CYP2E1, RPS4Y1, ATP8B1, PDLIM2, TPM4, MYBL1, CXCL13, LYZ, GZMA, GNMT, CCDC92, G3BP1, TRIP6, FLNA, CD48, EHMT2, NEUROD1, HLA-DQA1, S100A2, PSRC1, BAG6, SPOCK2, SLC37A4, MLC1, GSTA1,
ABCF1, KDM5D, POLD2, SOD2, TMEM14A, SFN, CHD7, ACD, PDLIM7, CRISP3, RNF5, CCNE2, GMNN, CASP8, CSDE1, NEU1, CHIT1, CRYAB, PRRC2A, MRS2, PGGHG, CLIC3, ABHD17A, FAM8A1, RAI14,
FHL1, ZBTB20, RASGRP1, RXRB, HLA-F, PRKD1, ERF, CST3, PBK, DMTF1, DBN1, ABHD4, CD247, HNRNPH3, PIP5K1A, KRT16, BEX3, MSRA, OAZ1, LCN2, MDC1, PKN2, ACAT2, DXO, FPGS,
SLC27A3, FBXL5, RNF130, COL11A1, CTSW, PAK1IP1, VCAM1, CCNL2, CD2, IRX5, COG2, HTRA1, ID4, SLC26A2, TNFSF4, CSNK2B, GLS, DDX3Y, AHR
